# MT-21

Organism: Homo sapiens
Source: Enrichr library LINCS L1000 Chem Pert Consensus Sigs
Set type: genes differentially expressed after treatment with a drug or compound
Resource: https://maayanlab.cloud/sigcom-lincs/#/Download

Up-regulated or higher (247):
SUPV3L1, SMPX, COPS7A, CHGB, MYH3, RGS13, PDLIM5, NAP1L2, NR2F6, TFF3, AKR1C2, ZNF12, FBXO11, ZSCAN31, DEPTOR, GASK1B, AKR1B1, RYR1, ACTA1, MDK, THAP11, TF, PDLIM3, HLA-DQA1, MAP7,
SERPINB5, DSC3, TNNC2, PCDH9, PCSK1, CSRP3, TPPP3, MBP, LAMB1, PTPRK, DUSP1, TCAP, BTG1, PNMA8A, SLC38A1, ADAM23, AKR1B10, KIF14, MYL1, YBX3, CALR, PTN, CLGN, PDGFRL, TLN1,
LGR5, CPA3, SH3BGR, WNT5A, FTH1, CFD, A2M, STXBP2, PPP4R3A, CDC25B, TMEM260, RUFY3, MED1, NCK1, TNNI2, ITGA6, ZIC1, GSTK1, AGR2, S100P, NR1D2, FCER1A, CPNE1, FABP4, SLN,
NDRG2, SLC2A10, TTN, CA2, AK1, PRTN3, SYNM, ZEB1, PHYH, BASP1, PEG10, SOX9, KLHL41, MARCKSL1, MNDA, TPM2, CHKA, CCT2, ZNF652, MFAP5, LMAN1, TFF1, MYH2, CA3, CLDN8,
THBS4, APPL2, FABP5, PBX1, EN1, ATP1A2, RBM34, ASNS, PILRB, HHEX, EHF, CCDC86, GNAQ, PI3, CD14, MYH1, ID1, ATP2A1, IFRD2, FHL1, DYNC1LI2, DDX39A, TPD52, ESRP1, MSANTD2,
AZU1, TAF9B, KRT18, VWF, NRCAM, C5, PDP1, TNNC1, AKR1C3, ADAM28, LYZ, C1QA, SFRP4, MICALL1, ASPH, COL4A5, FHOD3, F3, FCGBP, MYL2, C1QB, DUOX2, LRIG1, TMEM230, GABRP,
GOLGA8A, RHOBTB1, USP13, GPNMB, SETD6, LTF, SPRR3, CLIC4, IL1R2, ACSM3, MYOT, TRIM16, TCEAL9, FBN2, TP63, SLC7A11, RARRES1, KRT20, CD36, GATAD1, ALDH1A1, EIF3G, SCAMP1, SQSTM1, ALDH3A1,
BHLHE41, AKR1C1, RC3H2, RGCC, ZFP36L2, TNNI1, C1S, TGFBR2, MMP3, MB, TPM3, JMJD6, TAX1BP3, SELENOP, CAP2, CAVIN2, MYBPC1, CAPRIN2, TPCN1, OXA1L, RBP1, PAN2, ELANE, SRC, TLE4,
LDB3, PEX1, SEMA6A, EML4, TBC1D4, CERS4, DCAF10, TCN1, KIF5B, GTF2I, CKM, IFT81, ANXA1, SPARCL1, CXCL5, UAP1, DSG3, TOX3, FUBP1, CASD1, ELF5, HEBP2, DLK1, MYOZ2, NEK9,
APOC1, CAST, SLC26A2, CXADR, CRYAB, EPHB4, PDE8B, MUC5B, HLA-DMB, DES, TACC2, TXNL1, SERPINB2, SIK1, DMXL2, KRT13, ZDHHC11, TBC1D8, CLCA4, ATP2A2, GALNT12, GCNT3

Down-regulated or lower (246):
FAM171A1, ENO1, VEGFA, RGS4, GLS, TRH, GLO1, DHCR7, MEIS2, MT2A, CCDC47, AMOTL2, BMP2, SPINT2, PDE2A, CCL4, LMO3, EFHD1, MX1, ENPP4, CYB5A, HAPLN1, HSD17B12, CCDC85B, STK17A,
IFI27, CD46, NPY1R, PXMP2, SFXN3, ALDH1A3, MICA, SMURF2, S100A2, NRGN, BST2, EBP, HILPDA, WDR47, IFITM1, TUBB2B, HS3ST2, ERGIC2, PLAU, RAPGEF5, XPNPEP1, TYRP1, TBXA2R, PGAM1, HPSE,
ST3GAL5, MT1F, MSMO1, DHRS1, VCAM1, ALDOC, PPP2R2A, METTL5, SPOCK1, SAR1B, BAX, TJP2, ALOX15B, ERG28, ATP2B4, GCH1, KDM5D, CLDN10, IFIT1, PRPS2, P4HA1, OSBPL10, PELI1, TIMP3, ICAM1,
DAAM2, ANP32E, CDIPT, TGFBI, SLC17A7, SLCO3A1, ALG5, CAVIN3, THOC7, IFI6, CXCL14, UBB, FSD1, CSRP1, BCL2L1, INPP5F, VCL, GAS7, ARF3, EIF1AY, MMP9, NCDN, CLEC3B, VDR, SHROOM2,
CDKN2A, CISH, SDC3, PTGIS, HOPX, PPA1, GSTM3, IGFBP2, SARAF, ECM1, NPR3, SLC1A1, RBKS, SNX10, IFI44, CYP1A1, TNFAIP8, FDPS, EXT2, PDE1A, DEPP1, HPRT1, EMP2, MUC1, ACAN,
PNOC, ADAMTS1, OVGP1, PDLIM4, TKTL1, ISG15, CACNG4, XCL1, ID3, CRISPLD2, SFTPA2, NAT1, NPY, CNPY3, FAM234B, THBS1, TNFRSF10B, LAMC2, MRPL33, AP2S1, E2F2, RELB, MT1E, ADD3, SNX11,
ACAT2, EGR3, DCUN1D1, CCNG2, CEP57, SORT1, INPP5A, ANPEP, SCRG1, WDTC1, RPIA, CHN2, MT1HL1, SLC39A14, IRF7, MGRN1, CPA4, ADIRF, FEZ1, SELENOW, SERPINI1, BHMT2, SERPINE2, IFI44L, RBPMS,
AOC1, MICB, PDCD10, RSAD2, MT1H, UGCG, RGS2, MT1G, ACSL5, RAMP1, IL17RB, ITGAV, CHST15, DUSP5, SYBU, L1CAM, GLYAT, C7, SORBS3, CEACAM6, BCAM, SFTPB, FRZB, TM9SF2, CTSO,
DCPH1, PENK, FOLR1, BRD8, SMAD7, FUT8, DPEP1, PDGFC, FLG, TMX1, ATP1A1, EIF5, CEMIP, WFDC1, SLCO4C1, NUDT4, MICAL2, RAB29, SERPINA5, DNAJA3, CDC42EP3, CYP1B1, COL11A1, NINJ2, IL2RA,
HAL, MAOA, BHMT, TFRC, FAM162A, UMOD, GPRC5A, GSPT2, C2, RETREG2, TFPI, LPIN2, INHBA, TM2D3, DHCR24, SCML1, LIF, PRDX4, MSLN, SFTPC, STK26
